Organism: Homo sapiens
Source: Enrichr library LINCS L1000 Chem Pert
Set type: genes differentially expressed after treatment with a drug or compound
Resource: https://clue.io/

Up-regulated or higher (50):
IFITM2 RPS4Y1 VCAM1 EPRS1 PHGDH PJA2 COG5 H1-2 CITED2 S100A8 SELENOP DAPK1 MYO6 RNASE1 PEG3 PIK3R3 AARS1 CLCN3 DDX3Y TSC22D3 NUSAP1 TRPS1 PBX1 PLTP AQP3
PCK2 CKAP4 ANK3 YARS1 PLD3 RAP1GAP ASNS MGP IFITM1 SLC7A11 APOD SCGB2A2 CREG1 DDIT4 MAOA PIGB GOLPH3L CAT CA11 ARHGDIB PRKACB CAMK2N1 PSAT1 TCEAL9 CLIC4

Down-regulated or lower (62):
- ACOT9 (acyl-CoA thioesterase 9)
- ACTG2 (actin gamma 2, smooth muscle)
- ANXA3 (annexin A3)
- ATF3 (activating transcription factor 3)
- BASP1 (brain abundant membrane attached signal protein 1)
- BNIP3 (BCL2 interacting protein 3)
- C3orf52 (chromosome 3 open reading frame 52)
- CCN1 (cellular communication network factor 1)
- CD200 (CD200 molecule)
- CNN1 (calponin 1)
- COCH (cochlin)
- CRISPLD2 (cysteine rich secretory protein LCCL domain containing 2)
- CSRP2 (cysteine and glycine rich protein 2)
- DERA (deoxyribose-phosphate aldolase)
- DSP (desmoplakin)
- F3 (coagulation factor III, tissue factor)
- FHL2 (four and a half LIM domains 2)
- FOSL1 (FOS like 1, AP-1 transcription factor subunit)
- G3BP1 (G3BP stress granule assembly factor 1)
- GPRC5A (G protein-coupled receptor class C group 5 member A)
- GREM1 (gremlin 1, DAN family BMP antagonist)
- HOXB7 (homeobox B7)
- IARS2 (isoleucyl-tRNA synthetase 2, mitochondrial)
- ID1 (inhibitor of DNA binding 1)
- ID3 (inhibitor of DNA binding 3)
- JPT1 (Jupiter microtubule associated homolog 1)
- JUN (Jun proto-oncogene, AP-1 transcription factor subunit)
- KRT14 (keratin 14)
- L1CAM (L1 cell adhesion molecule)
- LAMC2 (laminin subunit gamma 2)
- LOXL2 (lysyl oxidase like 2)
- MAGEA12 (MAGE family member A12)
- MAGEA3 (MAGE family member A3)
- MAGEA6 (MAGE family member A6)
- MAP1B (microtubule associated protein 1B)
- MARCKSL1 (MARCKS like 1)
- MATN2 (matrilin 2)
- MET (MET proto-oncogene, receptor tyrosine kinase)
- MICAL2 (microtubule associated monooxygenase, calponin and LIM domain containing 2)
- MMP12 (matrix metallopeptidase 12)
- MTFR1 (mitochondrial fission regulator 1)
- MYL9 (myosin light chain 9)
- NRG1 (neuregulin 1)
- PALLD (palladin, cytoskeletal associated protein)
- PCP4 (Purkinje cell protein 4)
- PDLIM1 (PDZ and LIM domain 1)
- PFKP (phosphofructokinase, platelet)
- PPIF (peptidylprolyl isomerase F)
- RPS11 (ribosomal protein S11)
- SAMD4A (sterile alpha motif domain containing 4A)
- SERPINA1 (serpin family A member 1)
- SERPINE1 (serpin family E member 1)
- SFN (stratifin)
- SLC2A1 (solute carrier family 2 member 1)
- SPEN (spen family transcriptional repressor)
- STUB1 (STIP1 homology and U-box containing protein 1)
- TAGLN (transgelin)
- TGFBI (transforming growth factor beta induced)
- TPM1 (tropomyosin 1)
- TRIM29 (tripartite motif containing 29)
- TUBB6 (tubulin beta 6 class V)
- VIM (vimentin)

Gene list: LJP006 BT20 24H-HG-6-64-01-0.37
